Set: LJP006 HME1 3H-radicicol-3.33
Species: Homo sapiens
Database: Enrichr library LINCS L1000 Chem Pert
Set type: genes differentially expressed after treatment with a drug or compound
Resource: https://clue.io/

Up-regulated or higher (92):
- ADGRE5 (adhesion G protein-coupled receptor E5)
- AGR2 (anterior gradient 2, protein disulphide isomerase family member)
- ALDH1A1 (aldehyde dehydrogenase 1 family member A1)
- ALDH2 (aldehyde dehydrogenase 2 family member)
- ARHGEF2 (Rho/Rac guanine nucleotide exchange factor 2)
- ASNS (asparagine synthetase (glutamine-hydrolyzing))
- ATF3 (activating transcription factor 3)
- ATF4 (activating transcription factor 4)
- BLNK (B cell linker)
- CALML4 (calmodulin like 4)
- CBX4 (chromobox 4)
- CD2 (CD2 molecule)
- CD27 (CD27 molecule)
- CD55 (CD55 molecule (Cromer blood group))
- CDK2AP2 (cyclin dependent kinase 2 associated protein 2)
- CDKN1A (cyclin dependent kinase inhibitor 1A)
- CEMIP (cell migration inducing hyaluronidase 1)
- CHAC1 (ChaC glutathione specific gamma-glutamylcyclotransferase 1)
- CHI3L1 (chitinase 3 like 1)
- CHORDC1 (cysteine and histidine rich domain containing 1)
- CKS2 (CDC28 protein kinase regulatory subunit 2)
- COL5A2 (collagen type V alpha 2 chain)
- CTH (cystathionine gamma-lyase)
- CTNS (cystinosin, lysosomal cystine transporter)
- CXCL5 (C-X-C motif chemokine ligand 5)
- DDIT3 (DNA damage inducible transcript 3)
- DDX10 (DEAD-box helicase 10)
- DHCR7 (7-dehydrocholesterol reductase)
- DNAJB1 (DnaJ heat shock protein family (Hsp40) member B1)
- DNAJB9 (DnaJ heat shock protein family (Hsp40) member B9)
- DUSP2 (dual specificity phosphatase 2)
- FKBP11 (FKBP prolyl isomerase 11)
- GABRE (gamma-aminobutyric acid type A receptor subunit epsilon)
- GARS1 (glycyl-tRNA synthetase 1)
- GDF15 (growth differentiation factor 15)
- GFPT1 (glutamine--fructose-6-phosphate transaminase 1)
- GLRX (glutaredoxin)
- GOT1 (glutamic-oxaloacetic transaminase 1)
- GUSBP11 (GUSB pseudogene 11)
- H1-0 (H1.0 linker histone)
- HBEGF (heparin binding EGF like growth factor)
- HERPUD1 (homocysteine inducible ER protein with ubiquitin like domain 1)
- HMOX1 (heme oxygenase 1)
- HSPA13 (heat shock protein family A (Hsp70) member 13)
- HSPA6 (heat shock protein family A (Hsp70) member 6)
- HSPA8 (heat shock protein family A (Hsp70) member 8)
- HSPA9 (heat shock protein family A (Hsp70) member 9)
- HSPH1 (heat shock protein family H (Hsp110) member 1)
- HYOU1 (hypoxia up-regulated 1)
- IGHD (immunoglobulin heavy constant delta)
- IGHM (immunoglobulin heavy constant mu)
- IGKC (immunoglobulin kappa constant)
- IGKV1-5 (immunoglobulin kappa variable 1-5)
- IGL (immunoglobulin lambda locus)
- IGLJ3 (immunoglobulin lambda joining 3)
- IL1R2 (interleukin 1 receptor type 2)
- INHBE (inhibin subunit beta E)
- JCHAIN (joining chain of multimeric IgA and IgM)
- JMJD6 (jumonji domain containing 6, arginine demethylase and lysine hydroxylase)
- KCTD5 (potassium channel tetramerization domain containing 5)
- KRT18 (keratin 18)
- LGALS4 (galectin 4)
- MANF (mesencephalic astrocyte derived neurotrophic factor)
- MAP1LC3B (microtubule associated protein 1 light chain 3 beta)
- MSX1 (msh homeobox 1)
- OSER1 (oxidative stress responsive serine rich 1)
- PAPSS2 (3'-phosphoadenosine 5'-phosphosulfate synthase 2)
- PMAIP1 (phorbol-12-myristate-13-acetate-induced protein 1)
- POU2AF1 (POU class 2 homeobox associating factor 1)
- PPP1R15A (protein phosphatase 1 regulatory subunit 15A)
- PSAT1 (phosphoserine aminotransferase 1)
- PTGS2 (prostaglandin-endoperoxide synthase 2)
- RAD9A (RAD9 checkpoint clamp component A)
- S100P (S100 calcium binding protein P)
- SCG5 (secretogranin V)
- SDF2L1 (stromal cell derived factor 2 like 1)
- SEL1L3 (SEL1L family member 3)
- SERPINH1 (serpin family H member 1)
- SHMT2 (serine hydroxymethyltransferase 2)
- SLC12A2 (solute carrier family 12 member 2)
- SLC2A3 (solute carrier family 2 member 3)
- SLC7A11 (solute carrier family 7 member 11)
- SOX9 (SRY-box transcription factor 9)
- TARS1 (threonyl-tRNA synthetase 1)
- TCN1 (transcobalamin 1)
- TRIB3 (tribbles pseudokinase 3)
- TXNRD1 (thioredoxin reductase 1)
- UGDH (UDP-glucose 6-dehydrogenase)
- WARS1 (tryptophanyl-tRNA synthetase 1)
- WIPI1 (WD repeat domain, phosphoinositide interacting 1)
- XBP1 (X-box binding protein 1)
- XIST (X inactive specific transcript)

Down-regulated or lower (76):
ADAMTS1, DEPP1, GPNMB, ICAM1, SOX4, MTERF3, ADH1B, STON1, RRS1, NPY1R, ADRB2, S100A7, TSC22D3, MGP, PFN2, BASP1, PFKP, CD59, BEX1, PLTP, CAV1, PCP4, ELK3, IGFBP7, KRT7,
TNC, FAM107A, ZMIZ1, SDC4, BEX4, FZD7, ALCAM, WEE1, ARL4C, RGS2, MSMB, MARCKS, PALMD, CDKN2A, CCNF, ANOS1, TMEM47, POSTN, RAMP1, PDGFA, S100A8, FXYD3, F2R, ACKR3, HOXA5,
DDX3Y, CCNE2, TACSTD2, TYRP1, HILPDA, NUP62, TRIB2, GUCY1A1, DUSP4, FEZ1, HMGA2, NCAM1, KRT17, ZFP36L2, ACTG2, DAPK1, PLK1, CD44, DLC1, RGS1, EMP2, NREP, TNS3, MCM4, PTPRZ1,
NFKBIA
